Gene set: Throughput Molecule Screening Nrf2-Dependent GSE130294 5
Species: Mus musculus
Database: Enrichr library RNAseq Automatic GEO Signatures Mouse
Study: GSE130294
Set type: genes differentially expressed between conditions of a GEO RNA-seq study

Up-regulated or higher (250):
Ace Acot1 Adamtsl5 Adar Adss1 Agbl5 Agrn AI607873 Anxa8 Apba2 Apol9a Apol9b Arap2 Bag1 Bcl2l11 Bhlhe41 Bst2 C4b Calhm6 Cars1 Ccdc136 Ccl11 Ccng1 Cd109 Cd274
Cdc42bpg Cdkn1c Cdo1 Cers1 Chaf1b Chchd10 Cilp2 Cmpk2 Coch Col11a2 Crlf1 Cxcl10 Cxcl11 Cxcl9 Ahrr Dcxr Ddit3 Def6 Dhx58 Dio2 Dock9 Dtx3 Dtx3l Ebf4 Eml1
Enho Enpp5 Epsti1 Erap1 Espn Fam124a Fbln7 Fbxo36 Fbxw10 Fgl2 Foxd1 Gab2 Galm Gbp11 Gbp3 Gm19680 Gm43841 Gpc1 Gpnmb Gpr68 Grina Gstt2 Gvin2 Gyg1 Gys1
H1f0 H2-D1 H2-K1 H2-K2 H2-M3 H2-Q2 H2-Q4 H2-Q5 H2-Q6 H2-Q7 H2-T10 H2-T11-ps H2-T13 H2-T22 H2-T23 H2-T24 H2-T5 Haus4 Heatr9 Herc6 Hexb Hoatz Hpcal1 Hscb Hsf4
Idua Ifi203 Ifi204 Ifi205 Ifi211 Ifi44 Ifi44l Ifi47 Ifit1 Ifit1bl2 Ifit2 Ifit3 Ifit3b Igtp Iigp1 Il18bp Ilkap Inhbb Ip6k3 Irf7 Irgm1 Isg15 Isg20 Kbtbd11 Klhl40
Lamc2 Lemd2 Lonrf3 Lrrc4 Ly6a Ly6e Lzic Malsu1 Maob Marcksl1 Maz Mcm3 Mlana Mlkl Mllt3 Mndal Mpst Mroh1 Ms4a4d Mtrnr2l7 Mtss2 Mustn1 Mx1 Mx2 Mxd1
Naga Naglu Nceh1 Neu1 Nmnat2 Notch3 Nupr1 Oas1a Oas1b Oas1g Oas2 Oas3 Oasl2 Ogfr Oplah Optn Oxa1l Oxct1 Parp11 Parp12 Parp9 Phf11b Phf11d Phyhd1 Pierce1
Pik3ip1 Plcd3 Plcg1 Plekha4 Plekhn1 Plekho1 Plppr3 Plxnb1 Pmm1 Psmb10 Psmb8 Psmb9 Psme1 Psrc1 Rab27a Ranbp9 Rcan1 Repin1 Rnf114 Rragd Rsad2 Rtp4 Samd14 Scly Scx
Selenoh Selenow Shfl Siva1 Slc16a9 Slc19a2 Slc38a1 Slc4a3 Slc6a8 Slfn2 Slfn8 Slfn9 Snap91 Snta1 Sox4 Sp100 Spire1 St6gal1 Stat1 Stat2 Stmn1 Sulf2 Tap1 Tead2 Tgfb2
Tgtp2 Tmem106a Tmem140 Tmem268 Tmpo Tnip2 Tor3a Tpp1 Trafd1 Trib3 Trim30a Trim34b Trim7 Trp53i11 Uap1l1 Uba7 Usp18 Vat1l Vegfb Washc2 Wdr35 Whrn Xaf1 Zbp1 Zkscan17

Down-regulated or lower (250):
1810055G02Rik Abca8a Acp3 Adam9 Adgre1 Agtr2 Ahr Alg5 Amd1 Angpt1 Angptl4 Anxa2 Aox1 Atp2b4 Atp8b4 Azin1 Bace1 Bcat1 Bmper C1qtnf7 Cacna1g Calr Calu Cav1 Cbln1
Ccl2 Ccl20 Ccn2 Ccn4 Ccnd1 Cd302 Cd34 Cdk7 Cdr2 Cemip Cers6 Cfh Chl1 Ckap4 Col11a1 Col12a1 Col14a1 Col23a1 Col3a1 Copg1 Csgalnact1 Ctxnd1 Cxcl1 Cyp2f2 Dcn
Ddx4 Dio3 Dnajc3 Dpy19l1 Dusp6 Ece2 Efemp1 Egr3 Eif2ak3 Emp1 Epas1 Ereg Errfi1 Etv1 Etv5 Ext1 Fads2 Fam114a1 Fam13c Fas Fgf10 Fgf7 Fibin Fkbp14 Fstl1
Fstl3 Gas2 Gdpd2 Gja1 Glt8d1 Golim4 Golt1b Gpm6b Hdlbp Hmgcr Hmgcs1 Hp Hpgd Hr Hs6st2 Hspa5 Hyou1 Dap Ibsp Ibtk Idi1 Ifngr1 Il13ra2 Il18rap Il1rap
Il1rn Il33 Il6 Insig2 Kcnj15 Kctd12 Kdelr2 Lclat1 Lcn2 Lgr5 Lif Lman1 Loxl2 Lrrc17 Lrrn3 Lum Lyz2 Lztfl1 Magohb Magt1 Man1a Manf Mdga1 Medag Mme
Mmp13 Mmp3 Mmp9 Morf4l2 Mt2 Mturn Ndrg4 Nfib Nrg1 Nrp1 Id3 Ostc P3h1 P4ha2 Palmd Pcdh18 Pde4b Pde9a Pdgfc Pdia5 Pdlim1 Pid1 Pak1 Plaur Plek
Pofut2 Prkg2 Prrc1 Prss23 Ptger4 Ptges Ptgfr Ptgs2 Ptx3 Pycr1 Rab33b Ranbp3l Rbfox1 Rnd1 Rnd3 Rnf145 Robo1 S100a10 S100a11 S100a4 Saa3 Sar1a Sbsn Scd1 Scd2
Sdc4 Sec16b Sec23a Sec24d Sec61a1 Selenos Sema3a Sema3c Sema5a Serp1 Serpina3c Serpine1 Sertad4 Sfrp1 Sgms2 Slc16a1 Slc1a3 Slc41a2 Slc5a3 Slc6a9 Slc9a8 Slco3a1 Slit2 Smim13 Socs3
Sod3 Sparc Spink6 Spon1 Spry1 Spry4 Sqle Srsf7 Ssr1 Stard4 Stt3a Surf4 Syt13 Tank Tbc1d8b Tcta Tfrc Tgfbi Timp1 Timp3 Tm4sf1 Tmem176a Tmem263 Tmem39a Tnc
Tnfrsf11b Tnfrsf12a Tnfrsf21 Tnn Tram1 Trib2 Tslp Ttpal Tuba1c Tubb2a Txndc5 Uba5 Ubfd1 Ufm1 Vcan Vdr Wfdc17 Wipi1 Wnt2 Wnt5a Xbp1 Yipf5 Ywhab Zfp354c Zfp9
